Organism: Mus musculus
Source: Enrichr library HDSigDB Mouse 2021
Set type: gene signatures collected for Huntington's disease research
Resource: https://www.hdinhd.org/

Genes (174):
Akap8l, Slco2b1, mt-Co3, Smg6, Mbnl1, Cacnb2, Dbp, Macf1, Peli2, Glul, Itm2a, Nrg1, Elp4, Cspp1, Arhgef2, Nrgn, Foxp1, Ccdc12, Rbfox2, Adam23, Myo1d, Strn, Arhgap31, Camk4, Lef1,
Rgs9, Map4k3, mt-Co1, Dcc, Nxpe2, St6galnac3, Myo10, Pde7b, Ptms, Gmds, Pllp, Asxl2, Mbnl2, Arl15, Phactr1, Vps13b, Cfhr4, Hipk3, Ppib, Rgs7bp, Nedd4l, Rhobtb1, Prdm16, Gpr88, Otud7b,
Laptm4a, mt-Nd2, Arhgef28, Nxpe4, Hexa, Adcy5, Gcnt2, Hnrnpdl, Rap1a, Pde10a, Filip1, Wipi2, Tmco1, Gpm6b, mt-Nd1, Desi2, Ngef, Tcf12, Cpd, Ubl5, Sucla2, Scn4b, Atp2a2, Nr1d1, mt-Atp6,
Stx3, Rb1, Sparc, Tspan13, Efr3b, Ddx17, Hs6st3, Akap6, Tbc1d5, Kat6a, Hras, Usp46, Mef2c, Celf2, Micu2, Gnb1, Myl12b, Tspan7, Tatdn1, Ubc, mt-Cytb, Dennd1a, mt-Nd3, mt-Nd4, Bri3,
Nr3c2, Afdn, Ttc28, Abcc4, Pdgfb, Psip1, Cacna1e, Pmepa1, Lmo2, Psma3, Ssr1, Map1b, Plp1, Cntn5, Penk, Atxn1, Ptprb, Atp2b1, Hmox2, Stox2, Eci3, Nploc4, Camk2n1, Spata6, Esyt2,
Pcp4, Ghitm, Ptprm, Ckb, Cadm1, Pdgfd, Thsd7a, Rundc3b, Atxn7l1, Tbk1, Osbpl9, Itih5, mt-Co2, Cacna1a, Ppp1r9a, Zc3h7a, Nlgn1, Tmem158, Arel1, Prkg1, Runx1t1, Pi4ka, Uimc1, Epn2, Aplp2,
Prex2, Bsg, Apoe, Lrmda, Pcp4l1, Ppp2r3a, Kcnd2, Anks1b, Ubb, Tshz2, Hmcn1, Gabrd, Gpr146, Auts2, Retreg1, Ppia, Pltp, Gpcpd1, Spns2, Nbea, Id3, Cst3, Ube2g1, Alas1

Set: Genes Down-Regulated In Endothelial Cells Of R6/2 Vs WT PMID32681824
Study: PMID:32681824
